Gene list: Down-regulated Genes In CD40L Activated Microglia PMID16182406
Species: Homo sapiens
Database: Enrichr library HDSigDB Human 2021
Study: PMID:16182406
Set type: gene signatures collected for Huntington's disease research
Resource: https://www.hdinhd.org/

Genes (366):
NUP107, CCNC, ATP2B1, AMD1, CENPC, PLCB1, GSPT1, CREG1, FZD7, UBQLN2, RBL2, HMMR, ST13P4, GNG10, GABRR1, NCKAP1, TRIM24, PDS5A, CACYBP, BCOR, KIF23, NAB1, SMC2, VPS35, GNG5,
GAS1, CD24, NCAPG, VPS41, PTHLH, NUFIP1, RPP40, SLC2A1, TNFAIP8, IRF2, PSMD12, WASF3, ATP1B3, ST13, LAMA4, ANP32B, SP3, CDK1, SUMO1, CCT6A, POLI, WIPF1, VAMP4, SMAD5, PTPN13,
UBA2, PCNA, TLR3, PPP2R5C, GNAI3, DUSP6, DKK1, VDAC3, SUMO2, PDHX, NR2F1, MAFF, TMPO, CDKN1B, CDC23, CCNB1, XRCC4, IL1R1, HGF, VPS26A, SORBS1, PTTG3P, ABCA1, FSBP, PSMC2,
RASA1, GNG11, PTPRE, NFYB, LEPR, TAF2, GCA, GNG5B, TEK, DIPK1A, PDCL, SH3GLB1, CTTN, TOP2A, RB1, PLN, GTF2B, PCLAF, XPOT, PPIC, ELK3, RBM14-RBM4, MEF2C, RPS10, SMAD4,
VAPA, RBM14, DYNLL1, SUMO3, DLD, ACBD3, ANXA7, HNRNPA2B1, LAMP2, TOB1, ELF2, ANGPT1, TGFBR2, MBD4, BHLHE41, SNX2, IFRD1, AZIN1, EIF5, GTSE1, TDG, EFEMP1, CBX3, CASP8AP2, PPARD,
MAPK9, TPT1P8, MED20, RIN2, CTBP2, SNX3, GAS2, MET, SLC16A4, SEPTIN2, SEC22B, ZNF148, SMAD2, TEAD1, CAB39, RAD51AP1, SREK1, COMMD3-BMI1, TRPC4, RGS2, TSG101, NPM1, UBP1, HSPA13, CMC4,
EIF3L, ATF1, PTTG1, RCOR1, HDAC4, LIN7C, SMURF2, VCAM1, RBBP8, PBK, STAT1, DNAJC2, FEZ2, RPL30, NGLY1, YWHAB, ABI1, LTBP1, ZFPM2, AURKA, HAS2, SNW1, HLTF, IGFBP7, PMS1,
CDC42BPA, ACKR3, CDK8, PEBP1, ERBIN, IL6ST, TOPBP1, APPBP2, NUP50, PSMD10, GHR, AFP, VAMP1, KLF4, TFPI, PTN, KIF11, ITGB8, SART3, IL13RA2, USP4, SMARCE1, SKP2, BCCIP, LAMB1,
LRRC1, CDC6, RANBP9, RAD54B, WASL, MAT2B, TSNAX, SENP6, ATG5, CEBPZ, RFC3, AGO2, AKAP7, NDC80, MMP1, RHOQ, MOAP1, RAD51, ATP1B1, EIF1AX, APPL1, PTTG2, CCNH, USP7, PTPN2,
SMC1A, CASP7, SNAP23, BCAR3, ADAM9, SNRPG, BNIP3L, FOXG1, PIGK, PPM1A, CDC16, EPOR, NECTIN3, SNRPGP15, SYNRG, TPT1, FAS, DMD, RTN1, TOM1L1, TCF3, STAM2, CREM, C1D, RTN4,
UBR5, MFAP5, TENT4A, EIF3A, SNRPE, HMGB2, EIF3H, TRIM9, TRPC3, PTX3, WBP4, RAB9A, SP100, SPRY2, MAPK6, GJA1, ST13P5, DYNC1I2, TNFAIP6, LEPROT, EIF4E, MBD2, RNF11, DPYSL2, SGK1,
CSE1L, CXCL5, EGF, TUBA1A, NXT2, TOP2B, EIF3J, RNF4, AKAP9, CYFIP1, SYNJ1, HMGA2, UBE2D2, MAP3K4, CD55, EIF1AY, SDCBP, AK6, RNF2, NMI, FKBP3, ATRX, PLAGL1, NCK1, PODXL,
RASGRP1, HDAC2, CXCL6, UBE2K, TAF4, EGFR, TAX1BP1, RFC5, STAG1, EIF5B, PPM1B, CAST, CCNG1, NEK2, BUB1B, TBCA, NUAK1, COL11A1, BMI1, SUPT7L, HMGN1, GOSR2, SIAH1, MAD2L1, TCF12,
EID1, PDE3B, ATG12, BIRC2, RBM4, GTF2E1, WASF1, NID2, HSPA9, RGS19, HTATIP2, LTBP2, TFAM, TERF1, PCMT1, THBD, CCT8, RAN, BET1, SRI, PHYH, SMC3, DMTF1, EGR3, TBK1,
TCP1, TCF4, CDC37L1, FLI1, PSMC6, CLK1, UBE2D1, YWHAQ, FGF2, KPNA3, CDKN2A, ANAPC10, EIF4E2, CREB1, PDZD2, CAND1
